Set: Osimertinib (mesylate)_AN3 CA
Species: Homo sapiens
Database: Harmonizome dataset Tahoe Therapeutics Tahoe 100M Perturbation Atlas
Description: Osimertinib (mesylate) perturbation in AN3 CA cell line (Tahoe Therapeutics)
Set type: drug perturbation
Association: gene-drug perturbation associations by differential expression of gene following drug perturbation
Measurement: gene expression by RNA-seq

Increased expression (100):
- MEST (mesoderm specific transcript)
- FTH1 (ferritin heavy chain 1)
- VEGFA (vascular endothelial growth factor A)
- HSP90AB1 (heat shock protein 90 alpha family class B member 1)
- EEF2 (eukaryotic translation elongation factor 2)
- RPS2 (ribosomal protein S2)
- ZNF292 (zinc finger protein 292)
- HSP90B1 (heat shock protein 90 beta family member 1)
- SFTPA2 (surfactant protein A2)
- PRRC2C (proline rich coiled-coil 2C)
- HNRNPA1 (heterogeneous nuclear ribonucleoprotein A1)
- NPM1 (nucleophosmin 1)
- BNIP3 (BCL2 interacting protein 3)
- TMSB4X (thymosin beta 4 X-linked)
- KMT2E (lysine methyltransferase 2E (inactive))
- RPL3 (ribosomal protein L3)
- PCBP2 (poly(rC) binding protein 2)
- SRRM2 (serine/arginine repetitive matrix 2)
- EEF1A1 (eukaryotic translation elongation factor 1 alpha 1)
- PDE10A (phosphodiesterase 10A)
- SOX4 (SRY-box transcription factor 4)
- PRELID2 (PRELI domain containing 2)
- KIF11 (kinesin family member 11)
- DIPK2A (divergent protein kinase domain 2A)
- CCNL1 (cyclin L1)
- HSPD1 (heat shock protein family D (Hsp60) member 1)
- DHX36 (DEAH-box helicase 36)
- RREB1 (ras responsive element binding protein 1)
- B2M (beta-2-microglobulin)
- SAMD4A (sterile alpha motif domain containing 4A)
- MXI1 (MAX interactor 1, dimerization protein)
- ZFP36L1 (ZFP36 like 1 zinc finger CCCH-type)
- BCOR (BCL6 corepressor)
- UBAP2L (ubiquitin associated protein 2 like)
- DDIT4 (DNA damage inducible transcript 4)
- BRD2 (bromodomain containing 2)
- CKAP5 (cytoskeleton associated protein 5)
- TPM3 (tropomyosin 3)
- TOP1 (DNA topoisomerase I)
- ZNF608 (zinc finger protein 608)
- PDK4 (pyruvate dehydrogenase kinase 4)
- MATR3 (matrin 3)
- SF3B1 (splicing factor 3b subunit 1)
- PPFIBP1 (PPFIB scaffold protein 1)
- COPB1 (coat protein complex I subunit beta 1)
- VPS54 (VPS54 subunit of GARP complex)
- CANX (calnexin)
- MLEC (malectin)
- GBE1 (1,4-alpha-glucan branching enzyme 1)
- INPP4B (inositol polyphosphate-4-phosphatase type II B)
- MYH9 (myosin heavy chain 9)
- UBA6 (ubiquitin like modifier activating enzyme 6)
- SPAG5 (sperm associated antigen 5)
- RCOR1 (REST corepressor 1)
- SECISBP2L (SECIS binding protein 2 like)
- TNRC6A (trinucleotide repeat containing adaptor 6A)
- CHD3 (chromodomain helicase DNA binding protein 3)
- HNRNPDL (heterogeneous nuclear ribonucleoprotein D like)
- SH3PXD2A (SH3 and PX domains 2A)
- EPRS1 (glutamyl-prolyl-tRNA synthetase 1)
- ZEB1 (zinc finger E-box binding homeobox 1)
- YTHDC1 (YTH N6-methyladenosine RNA binding protein C1)
- NAP1L1 (nucleosome assembly protein 1 like 1)
- BHLHE40 (basic helix-loop-helix family member e40)
- KTN1 (kinectin 1)
- RPS18 (ribosomal protein S18)
- PLEKHA2 (pleckstrin homology domain containing A2)
- NFE2L1 (NFE2 like bZIP transcription factor 1)
- ARHGAP5 (Rho GTPase activating protein 5)
- XPO1 (exportin 1)
- CEP192 (centrosomal protein 192)
- CHD1 (chromodomain helicase DNA binding protein 1)
- FGF10 (fibroblast growth factor 10)
- RNF150 (ring finger protein 150)
- CHD9 (chromodomain helicase DNA binding protein 9)
- RNASE1 (ribonuclease A family member 1, pancreatic)
- INSIG2 (insulin induced gene 2)
- LCOR (ligand dependent nuclear receptor corepressor)
- SF1 (splicing factor 1)
- NFKB2 (nuclear factor kappa B subunit 2)
- SMARCA4 (SWI/SNF related BAF chromatin remodeling complex subunit ATPase 4)
- ITSN2 (intersectin 2)
- MPRIP (myosin phosphatase Rho interacting protein)
- RBM27 (RNA binding motif protein 27)
- EIF4B (eukaryotic translation initiation factor 4B)
- ACTR3 (actin related protein 3)
- USP33 (ubiquitin specific peptidase 33)
- TBC1D15 (TBC1 domain family member 15)
- CALR (calreticulin)
- RNF145 (ring finger protein 145)
- CABIN1 (calcineurin binding protein 1)
- RBM17 (RNA binding motif protein 17)
- MACO1 (macoilin 1)
- IGFBP3 (insulin like growth factor binding protein 3)
- UVRAG (UV radiation resistance associated)
- IL17RD (interleukin 17 receptor D)
- MIMS1 (mitochondrial inner membrane structural 1)
- HNRNPM (heterogeneous nuclear ribonucleoprotein M)
- PAFAH1B1 (platelet activating factor acetylhydrolase 1b regulatory subunit 1)
- DNAJC8 (DnaJ heat shock protein family (Hsp40) member C8)

Decreased expression (100):
- GAPDH (glyceraldehyde-3-phosphate dehydrogenase)
- CADM2 (cell adhesion molecule 2)
- TPK1 (thiamin pyrophosphokinase 1)
- SCD (stearoyl-CoA desaturase)
- TUBB (tubulin beta class I)
- SLC38A2 (solute carrier family 38 member 2)
- FNDC3B (fibronectin type III domain containing 3B)
- ACTG1 (actin gamma 1)
- PDE4D (phosphodiesterase 4D)
- PEG10 (paternally expressed 10)
- RPS24 (ribosomal protein S24)
- TMSB10 (thymosin beta 10)
- MGP (matrix Gla protein)
- TPT1 (tumor protein, translationally-controlled 1)
- FAF1 (Fas associated factor 1)
- NFIB (nuclear factor I B)
- HSPA5 (heat shock protein family A (Hsp70) member 5)
- TRIO (trio Rho guanine nucleotide exchange factor)
- RALY (RALY heterogeneous nuclear ribonucleoprotein)
- GNB1 (G protein subunit beta 1)
- RPS23 (ribosomal protein S23)
- MEOX2 (mesenchyme homeobox 2)
- MTHFD1L (methylenetetrahydrofolate dehydrogenase (NADP+ dependent) 1 like)
- RPS11 (ribosomal protein S11)
- DLG1 (discs large MAGUK scaffold protein 1)
- PTK2 (protein tyrosine kinase 2)
- G2E3 (G2/M-phase specific E3 ubiquitin protein ligase)
- IMMP2L (inner mitochondrial membrane peptidase subunit 2)
- RPS5 (ribosomal protein S5)
- RPL34 (ribosomal protein L34)
- MSRB3 (methionine sulfoxide reductase B3)
- TEAD1 (TEA domain transcription factor 1)
- ARID2 (AT-rich interaction domain 2)
- TCF12 (transcription factor 12)
- ASAP1 (ArfGAP with SH3 domain, ankyrin repeat and PH domain 1)
- FTL (ferritin light chain)
- HMGB1 (high mobility group box 1)
- ZFAND3 (zinc finger AN1-type containing 3)
- VEZT (vezatin, adherens junctions transmembrane protein)
- MEIS2 (Meis homeobox 2)
- VTI1A (vesicle transport through interaction with t-SNAREs 1A)
- YWHAZ (tyrosine 3-monooxygenase/tryptophan 5-monooxygenase activation protein zeta)
- RPLP2 (ribosomal protein lateral stalk subunit P2)
- PPP2CA (protein phosphatase 2 catalytic subunit alpha)
- GNAS (GNAS complex locus)
- RPS19 (ribosomal protein S19)
- RBM25 (RNA binding motif protein 25)
- RAB1A (RAB1A, member RAS oncogene family)
- CSDE1 (cold shock domain containing E1)
- TBC1D5 (TBC1 domain family member 5)
- GSK3B (glycogen synthase kinase 3 beta)
- ZFHX3 (zinc finger homeobox 3)
- THSD4 (thrombospondin type 1 domain containing 4)
- SLC6A8 (solute carrier family 6 member 8)
- FBXL17 (F-box and leucine rich repeat protein 17)
- EIF2S3 (eukaryotic translation initiation factor 2 subunit gamma)
- TUT4 (terminal uridylyl transferase 4)
- RPL35A (ribosomal protein L35a)
- AKAP12 (A-kinase anchoring protein 12)
- RFC3 (replication factor C subunit 3)
- GNAQ (G protein subunit alpha q)
- B3GALT1 (beta-1,3-galactosyltransferase 1)
- TRAF3 (TNF receptor associated factor 3)
- RBM39 (RNA binding motif protein 39)
- RTN4 (reticulon 4)
- RPL8 (ribosomal protein L8)
- KPNB1 (karyopherin subunit beta 1)
- HSP90AA1 (heat shock protein 90 alpha family class A member 1)
- ARL6IP1 (ARL6 interacting reticulophagy regulator 1)
- ENO1 (enolase 1)
- FGFR1 (fibroblast growth factor receptor 1)
- MARCHF6 (membrane associated ring-CH-type finger 6)
- PRKN (parkin RBR E3 ubiquitin protein ligase)
- RPL32 (ribosomal protein L32)
- UBE3C (ubiquitin protein ligase E3C)
- CALU (calumenin)
- ROBO1 (roundabout guidance receptor 1)
- ROCK2 (Rho associated coiled-coil containing protein kinase 2)
- LARP1 (La ribonucleoprotein 1, translational regulator)
- ZRANB3 (zinc finger RANBP2-type containing 3)
- MBD5 (methyl-CpG binding domain protein 5)
- RPL39 (ribosomal protein L39)
- FN1 (fibronectin 1)
- PRKDC (protein kinase, DNA-activated, catalytic subunit)
- BAZ1A (bromodomain adjacent to zinc finger domain 1A)
- CUX1 (cut like homeobox 1)
- PSMD1 (proteasome 26S subunit, non-ATPase 1)
- LPP (LIM domain containing preferred translocation partner in lipoma)
- CCNI (cyclin I)
- EXT1 (exostosin glycosyltransferase 1)
- USP34 (ubiquitin specific peptidase 34)
- MON2 (MON2 regulator of endosome-to-Golgi trafficking)
- SCFD2 (sec1 family domain containing 2)
- DOCK4 (dedicator of cytokinesis 4)
- AGAP1 (ArfGAP with GTPase domain, ankyrin repeat and PH domain 1)
- PIBF1 (progesterone immunomodulatory binding factor 1)
- COG5 (component of oligomeric golgi complex 5)
- REEP3 (receptor accessory protein 3)
- BPTF (bromodomain PHD finger transcription factor)
- HNRNPK (heterogeneous nuclear ribonucleoprotein K)
